Organism: Homo sapiens
Source: Harmonizome dataset Tahoe Therapeutics Tahoe 100M Perturbation Atlas
Set type: drug perturbation
Association: gene-drug perturbation associations by differential expression of gene following drug perturbation
Measurement: gene expression by RNA-seq

Increased expression (100):
KCNMA1, VEGFA, MYH9, HIVEP2, GBE1, MSN, EEF1A1, ASPH, PLOD2, NAV2, IGFN1, HSP90AB1, APLP2, HDAC9, EEF2, BRD2, P4HB, UBA6, IGFBP3, HSP90B1, TRIO, ZMIZ1, FNIP1, HUWE1, PGM3,
MACF1, PPARD, P4HA1, FNDC3B, SMG1, BNIP3, SOD2, FAM219A, ITGA2, RND3, SPTBN1, MAGI2, RBCK1, GOLGA4, TPM3, HERC4, CDK19, EDIL3, TMF1, GRIN2A, TTC3, ERO1A, KTN1, DUSP10, EIF4G2,
PPP1R15A, FTH1, MMP12, GPC6, SFPQ, SLC2A3, PICALM, INTS6, FLNB, NFE2L1, CANX, SND1, RPL3, FMNL2, KDM4C, PHF3, PTPN14, VMP1, NGLY1, PHLDA1, NOTCH2, IMMP2L, NPM1, PPP1R18, HELZ,
SPSB1, JMJD1C, COPA, PRELID2, ERRFI1, EFNA5, GLS2, NRIP1, ARRDC3, PFKFB3, ZHX2, PTEN, DOCK5, MGAT5, OPTN, SEPTIN9, RUNX1, OGT, PHC3, TIMP2, AHR, SIPA1L1, DSCAM, GOLGB1, ZBTB38

Decreased expression (100):
VIM FRMD4A GAPDH TPT1 FN1 HLA-B IER3 TMSB10 GLIS3 FTL MARCKS BICC1 RPS24 PGK1 VCL ANXA2 MT2A IQCJ-SCHIP1 SCD HIF1A SLC38A1 GNAS ZMYND8 TMSB4X SERPINE1
HLA-E EXT1 RPL36A PAPPA RPL35A LDHA THBS2 HSPA5 PHLDB2 EIF1 RPL23 DIAPH2 RPS4X IFI6 KLF6 COL1A1 IFITM3 RPS23 TUBB P4HA2 RPL12 ARPC2 CADM1 ACSL4 BASP1
HLA-A ACTG1 PTMA VDAC1 RRBP1 CTSB WSB1 RPLP1 UBE2E2 LOC112694756 CAVIN1 CTSD RPL37A PNRC1 TNNC1 IFIT3 KPNB1 RPS21 ARL6IP1 NAMPT SLC35F3 RPL19 RACK1 THBS1 NUCKS1
PALLD RPLP2 RPS19 RPL38 RPS27A PTPRK SFRP1 RPL32 ICAM1 RPL34 RPLP0 RPL37 ZFAND3 ST13 RPL31 RPL11 PTPRF NRN1 OSMR RPL26 EGR1 TOP2A BTG1 TENM2 RPS13

Gene set: Cloxacillin (sodium)_SNU-423
Cloxacillin (sodium) perturbation in SNU-423 cell line (Tahoe Therapeutics)
